Organism: Mus musculus
Source: Enrichr library RNAseq Automatic GEO Signatures Mouse
Set type: genes differentially expressed between conditions of a GEO RNA-seq study

Up-regulated or higher (250):
1700020L13Rik, 4930431P19Rik, Abat, Abca4, Abhd16b, Adgrg2, Adrb1, Ago4, Agtr1a, Ahcyl2, Aif1l, Ak1, Alcam, Amotl2, Ankrd22, Apbb2, Arid5b, Asb16, Atg4c, B3gnt6, Bcam, Bhmt, Bmal1, Bmpr1a, C4b,
Ccl5, Cd177, Cd38, Cd53, Cebpa, Cep126, Chac2, Chrm3, Chrna7, Chst2, Clca3a1, Clcn5, Cldn5, Clec14a, Clec1b, Clec9a, Clip3, Clu, Cntf, Cracd, Ctsw, Cyp26b1, Cyp2c23, Cyp2c38, Cysltr2,
D830030K20Rik, Dcbld1, Dennd5b, Dglucy, Dhrs3, Dipk1a, Dnm3, Dph3, E230025N22Rik, Echdc2, Eef1akmt2, Efhc1, Egr2, Ehd3, Enpp5, Epm2a, Etfrf1, Evpl, Exoc6b, Eya4, Fam135a, Fam169a, Fam219a, Fap, Fbxo2,
Fbxw10, Fhdc1, Filip1l, Fkbp10, Fmo5, Fndc3b, Rufy3, G6pc2, Gabra4, Gbp4, Gem, Ghr, Gm12904, Gm13136, Gm13294, Gm16300, Gm17235, Gm17752, Gm21156, Gm29730, Gm3629, Gm5493, Gm7694, Gm7988, Gm8192,
Gm826, Gm8980, Gpa33, Gpr183, Gpr21, Gsdmc3, Gstm2, H2-T3, Hoxb8, Hpgd, Hpgds, Hsbp1l1, Il1r1, Il1rapl2, Iqcj, Itgb3, Jag1, Jam2, Katnbl1, Kdr, Kera, Khdc1c, Klf11, Klhl4, Klk6,
Klrb1c, Lgalsl, Limch1, Lipt1, Lmbrd1, Lpp, Ltbp4, M1ap, Mab21l2, Maf, Map1b, Matn4, Mettl8, Mgam2-ps, Miox, Misp, Mmp14, Mt1, Mt2, Muc1, Mup14, Mycbpap, Mylk, Nat9, Ncam1,
Nedd4l, Neo1, Nhsl2, Notch4, Nox1, Ntf3, Nupr1, Olfml2b, Or5p78, Or9g4b, Ormdl3, Osmr, Pcdhb16, Pcdhb17, Pcdhb18, Pcdhga4, Pcdhgb8, Pcgf2, Pde9a, Pgr, Phactr1, Phf11d, Phyhd1, Pla2g4c-ps, Plcl1,
Plk2, Pln, Plscr1, Plscr2, Plscr5, Podnl1, Pon1, Ppfibp1, Pramel12, Prnp, Prune2, Ptprk, Rab6b, Ramp2, Rasl11a, Rbpjl, Rbpms2, Rdh10, Reep3, Rhebl1, Rnf150, Rorb, RP23-316L10.2, Rsph9, Sbspon,
Sec23b, Selp, Serpinb8, Gda, Slc35a5, Slc35f2, Slc52a3, Slc6a3, Spint1, Spmip5, Srd5a1, Stk39, Stom, Sult1a1, Susd3, Tas2r138, Tceanc, Tdrd9, Tent5c, Tex35, Tgfbi, Tlcd4, Tlr11, Tm4sf1, Tmem182,
Tmem198b, Tmem215, Trpc1, Vgll2, Vldlr, Vmn1r38, Vmn1r62, Vmn2r101, Vmn2r93, Vopp1, Vwf, Wasf3, Wdr35, Wdr59, Wdr64, Wnt8b, Wtip, Wwtr1, Zcrb1, Zfp3, Zfp53, Zfp617, Zfp862-ps, Zfyve9, Zg16

Down-regulated or lower (250):
4921513I03Rik, 9030619P08Rik, 9130401M01Rik, 9430015G10Rik, Acsl3, Actr5, Adamts6, AIM1, Ak4, Anln, Apln, Apold1, Arhgef39, Arl4c, Atad2, Atf3, AU015228, Aurka, Btbd35f18, Cabyr, Cacng6, Casq2, Ccdc134, Ccdc22, Ccl22,
Ccl27a, Ccna2, Ccnb2, Ccne2, Ccnf, Cdc25a, Cdc45, Cdc6, Cdca3, Cdca7, Cdk1, Cdt1, Celsr2, Cenpe, Cers1, Cfb, Chaf1a, Ckap2, Cmss1, Cnnm2, Cnot9, Col4a2, Creb3, Crhr2, Crppa,
Csnk2a1-ps4, Ctps1, Cxcl2, Cyp1a2, Cyp2c37, Cyp2d10, Cyp51, Ddah1, Dnaaf2, Dnlz, Dolk, E2f1, Ebi3, Eci1, Efl1, Emcn, Esco2, Ess2, Fancm, Fcrl1, Fdft1, Fdps, Flt3, Fmo2, Foxa3,
Foxd1, Foxf2, Foxq1, Frat1, Fscn1, Fv1, Galr2, Gdf10, Gdf15, Gdf7, Ggt6, Gins1, Gm10384, Gm11735, Gm11870, Gm13239, Gm18829, Gm28455, GM42688, Gm5281, Gm6309, Gm8241, Gm8730, Gm8935, Gm973,
Gna15, Gpn3, Gria3, Gtf2h4, Gvin-ps3, H1f1, H1f5, H2ac10, H2ac8, H2bc13, H2bc15, H2bc22, H2bc7, H2bc8, H3c2, H3f3c, H4c1, Haao, Hint1, Hoxd10, Hras, Hsd3b4, Hspa12b, Htr5b, Il15,
Impdh1, Irf5, Itgb5, Kcna3, Kcnk12, Kcp, Kctd7, Kif15, Kif20a, Kif20b, Kif4, Klf12, Kntc1, Krt13, Krt6b, Lax1, Nrl, Ldlr, Leng1, Lep, Lhfpl2, Lipo3, Lpar2, Mafk, Mamdc4,
Mcm5, Mcm7, Mdga1, Med11, Mindy4, Mlst8, Mmab, Mmp20, Mmp3, Mn1, Mrpl46, Mrps21, Mup-ps16, Ncapd2, Ndufa2, Nme3, Nr4a1, Nusap1, Or13n4, P2ry10, Pam16, Pdp2, Pex11g, Pgp, Phgdh,
Pla2g5, Pola1, Pold1, Pole, Pou5f1, Pramel24, Pramel48, Prss34, Ptgis, Ptpn7, Rabl6, Rcc1, Rgs2, Rassf4, Rita1, Rmdn2, RP23-220F20.2, Sbk1, Scd2, Sla, Serpina16, Serpinb3a, Sgsm1, Sgsm2, Sh2b2,
Sh2d5, Shf, Shisa8, Slc22a3, Slc37a3, Slfn3, Smg8, Snhg16, Snrpd3, Sntb1, Acat2, Spata31d1c, Spns3, Spout1, Sprr2a3, Stap2, Stk32c, Stmn1, Taf15, Tcea2, Tcf19, Tex30, Tfap2c, Thop1, Tkfc,
Tm7sf2, Tmem60, Top2a, Tpx2, Trim30e-ps1, Troap, Trpv2, Tssk6, Ttll11, Twf2, Uap1, Ugt1a6b, Uhrf1, Ulbp1, Utp14b, Vmn2r-ps11, Vmn2r-ps129, Vmn2r106, Wfdc2, Wfikkn1, Xrcc5, Zbtb2, Zbtb5, Zfp563, Zfta

Gene list: Niche Netrin-1 Dormancy Neogenin-1 GSE128050 1
Study: GSE128050
